# PRKCQ knockdown 96h MCF7

Organism: Homo sapiens
Source: Enrichr library L1000 Kinase and GPCR Perturbations
Set type: genes differentially expressed after knockdown, knockout, mutation or overexpression of the named gene
Resource: https://clue.io/

Up-regulated or higher (300):
GLI2, RANBP3, INTS3, ZNF695, KLRF1, SLC35B1, SUGP2, RACK1, C5AR2, PROZ, KLHL22, CABP2, ROS1, DRC11, LAMC3, IFNA14, BCAT1, KLF8, MRTFA, POU6F2, NAT8B, TMEM212, IDS, NFASC, SRGAP3,
PBOV1, OTOF, GPR173, NUP93, MAPK4, CSRP1, HOXD11, IL22, CNKSR2, POLRMT, DOT1L, PLA2G5, LOC284244, WIZ, ASCL3, DLGAP2, LPCAT3, WDR74, MOBP, OPRK1, H2AJ, OR5I1, PRR14L, RPL7, PHF11,
H3C12, DDA1, CRHR1, SLC1A7, MTMR7, ADORA1, RPL35A, VENTX, VSTM4, GPR68, RFXAP, GNG13, FLJ11292, RPS20, LINC01565, SPAM1, MAPRE3, MAN2A2, ITGB1BP1, MGAT3, JMJD4, TUFT1, CNTN5, TCP10L, WNK1,
TMEM144, SYT12, ANGEL2, CUX2, MAP3K13, DAB1, CCDC82, HUNK, YJU2, POLR2A, ZNHIT6, ST8SIA3, UGGT2, FFAR3, CEP70, MGC4859, LOC92249, GPATCH8, PRDM14, H2BC13, TREM2, PAK5, MAGOH2P, SLC25A14, CDC14A,
LOC100130331, FAAP100, CYSLTR2, MYO9B, KSR1, ZNF484, HS6ST1, RAVER2, KLHL4, FLJ42627, GLRA2, CHRNB4, ZBTB3, BAIAP2, GCNT4, GUCA1A, SPAG11A, CCDC71, OR2J2, CTC1, DNAJA4, MAU2, RPL9, SMIM2, KRTAP4-7,
RFX1, EFNA3, FOXN3-AS2, TAAR3P, SMAD5-AS1, PDSS2, LGALS13, GLYAT, HOXD9, H3C7, FKBP2, FN3K, KIAA1654, SUPT7L, DIP2A, BRF2, ZNF174, PRPF6, DNAJB5, MASP2, TACR2, ATP12A, IBA57, ZNF480, RIC3,
KIAA1661, GPR12, EPS15L1, LINS1, KRTAP1-3, C11orf58, OR3A1, PRKACA, FASTKD5, PCDH11Y, FOXD3, CYRIB, OR2B2, RMND5B, HRH2, KLRA1P, HSP90B1, TAPT1, TRHR, ABCD1, GNAT1, SNX29, CPA1, SLC49A3, NRG1,
SAXO6, KALRN, PPY2P, IFT54, IFNA16, ZNF692, CPLANE1, TRMT9B, VAV3, ZNF324, TRIM48, MANEA, ATXN3L, RBM3, GNB3, BPESC1, SMPDL3B, PRDM10, CPVL, P2RY10, HDAC11, LZTS1, NMUR1, THRB, GUCY2F,
BZW2, HAS1, CD209, PEX5L, KCNV1, GHRH, UBE2W, MOGAT2, AVPR1A, CCDC69, RPL8, UNC93A, TTPAL, CLEC4M, REPS1, RIF1, CCDC121, UTS2, QTRT1, GABRQ, NDUFS2, SPAG6, KRT84, OPN1SW, JPH3,
SNTG2, ZNF440, GRIN2A, VPS13B, PRO2012, MRPL35, PDHX, FRMPD4, ZBED8, KCNC2, SLC12A1, NPBWR2, HDAC4, LINC02249, PHB2, TXLNG, MAML3, CCL27, TRDV3, PAPPA2, HCN4, DENND3, NCR1, GAD2, KCNMB3,
SLC19A2, PLPPR4, UNC119B, CUL9, MAGIX, NOS1AP, CALCR, ZFYVE9, SIRT5, ITFG2, SOX14, TMEM238L, MRPS11, MRPS14, RGS14, TMEM63A, POU2F1, PAX4, CRKL, KPLCE, SLC6A5, ADAMTS12, CCDC30, E2F2, LOC100505960,
RTCA, PPP4R4, KRT83, ETV2, MCHR1, DCAF1, CDK10, WNT8B, SF3B5, FOXE3, FAM13C, HR44, PPIAL4A, WSCD2, NCKIPSD, PHYHIP, CD22, GFOD1, LINC00588, ARHGAP1, NDUFA5, RGS7, ZFHX2, SMIM8, STEEP1

Down-regulated or lower (300):
OSBP2, DEFB126, CACNG4, NFKBIB, ITGB4, ARID3B, TTC23, ATXN3, TMEM151B, OR7E156P, PRKCD, KRT3, LRP1B, SAP30BP, CNPY2, PHAF1, PUM1, NOP16, EPB41L3, SERPINA10, ATP2C1, GABRB2, S100A4, ATP6V1D, OSGIN2,
LRCH4, PVR, JAK1, OGG1, FAM131B, TCL6, IVD, EIF4EBP2, ACTA1, TMEM123, IDI1, HAPLN2, ART3, RAB40B, FCN2, GJB4, ICMT, XPA, TP53TG5, TWF2, FNTA, CTSZ, CDK7, TRIM26, RMI1,
SLC35C1, ZDHHC3, ARPIN, PHF2, NPC2, PSMB8, PRR7, ANGEL1, AGO2, BICD2, CADM3, ENO3, CHUK, DNAJC8, WWC3, EXOSC4, SAA3P, PDK3, TRAPPC8, PI4KB, TUBB6, UBR4, CLCN2, SDHA, SNAI1,
U2SURP, ELL2, BFSP1, GLRX3, CARMIL1, LEMD3, SMIM14, ARMC7, PIWIL2, C2orf42, BTK, LTBR, KRT8, SEC24A, HLCS, AKAP4, CLCN1, GRAP2, KATNB1, SUZ12, NUDT7, MALT1, POU6F1, OSGEPL1, APBA1,
PDK2, ZRSR2, SPOUT1, EFNB1, KIR2DS5, PSMD11, NFKB1, UBE4A, CDC45, CCDC87, IGF2BP2, ARID4B, MSL2, PAOX, UBE3C, STAMBP, CRYL1, NFKBIA, POMT2, VCL, UGGT1, GLUD2, SNTB2, RAD9A, H3-3B,
CEP41, TBCE, IARS2, VWA7, KCND1, CPEB3, PSD4, GPX2, SLCO5A1, HCFC1, IRF4, TGIF2, BRD9, AP1S1, SAFB, ITGA5, GLP1R, CNOT1, ZFP64, RNF103, GPSM3, ME3, LSM12, SNX19, RBM5,
CYP3A4, MTERF3, NDUFB1, PRLH, S100G, ATRN, TRPA1, TEX28, RSPH6A, STX17, CLN5, LIPC, WDR18, HDAC1, YTHDF3, TRBV10-2, BMP2K, SNAPC5, ATG4B, EIF5, PROP1, AATF, F12, ADNP, DCLK2,
RPLP0, ZDHHC18, PYHIN1, STXBP5L, RPL23A, ATR, ZBTB11, SLC5A6, EPB41L2, RPS4X, KIR2DS2, AGFG1, MGAT5, EIF2B5, CDKN2A-AS1, EVA1B, WIPF2, PSG2, RNF111, MON2, GIGYF2, MAGED1, NDUFAF3, TBC1D8, PINK1,
PARG, ARCN1, CEP76, LLGL2, DHTKD1, GART, FANCA, ZNF282, MNAT1, SDHAF1, RIT2, SRSF3, FNDC3B, NUP210, PTGER4, SORBS3, PTPRM, MISP, DNAJB4, NPFFR1, FTCD, LRRC41, SYDE1, PDE6A, HABP4,
JADE2, AKAP10, RPP30, PACC1, SMAD2, SLCO2B1, YWHAZ, POLD2, ZNF747, FOXH1, TRPC4AP, GPR45, CASKIN2, SMCP, ABCB9, SMYD5, DES, RALB, LRRFIP2, PHLPP2, APOBEC2, KLF9, OPA3, TMPRSS4, SENP5,
CASR, LIMS2, DCUN1D4, ATOSB, COPG1, NOC2L, USP8, THRAP3, SAMHD1, RPLP1, FOXD2, INE1, TTC1, PBRM1, EXOSC9, TSPAN32, MTHFR, PCNA, ITGA3, PAK2, VWA8, NPDC1, SMO, ODC1, PIN1,
CALR, RNF13, HIPK1, HNF1B, FZD7, LANCL1, MGAT4B, RNF10, SETD3, SULT4A1, TXNL4A, ACTR2, SDHB, AQR, MED16, CHST15, ENOPH1, FGF23, CA5BP1, EMC9, ABRAXAS2, SIPA1, KIF15, ISCA1, PPP2CB
